Gene set: LJP007 HA1E 24H-tanespimycin-10
Species: Homo sapiens
Database: Enrichr library LINCS L1000 Chem Pert
Set type: genes differentially expressed after treatment with a drug or compound
Resource: https://clue.io/

Up-regulated or higher (81):
MYBPC1, DNAJB1, GK, HPGD, SLC39A6, COL3A1, BTK, SLC7A11, MUC5B, GDF15, C1QB, A2M, LGALS3BP, NEDD4L, HSPB1, BBX, DPP4, SHC1, ATP9A, LZTFL1, C1orf54, MYO5C, SLC27A2, ATF5, KIZ,
RGS2, C1QA, APOBEC3G, CPD, CDC25B, TSPAN8, HSPD1, CCDC28A, CCNG1, PEG3, FOXO4, SELENOP, MBOAT7, HS3ST1, AURKA, SULT1A1, CANX, ADI1, MTUS1, RARRES1, SIK1, LY6E, HSPA8, PLAAT4, PTPRN2,
COBL, RHOV, NISCH, TFF3, HSD17B2, LYZ, ARFGEF1, TOMM70, TMT1A, S100P, TBL1X, GALNT12, HSPA1A, B3GNT1, GLUL, UCP2, DLG5, HSPH1, LITAF, EIF4B, CXCL13, KIF20A, GAS1, FCGBP, WFS1,
FXYD3, MSMB, ALDH5A1, IL1R2, ZMYND8, ZNF331

Down-regulated or lower (134):
- AK4 (adenylate kinase 4)
- ALDH1A3 (aldehyde dehydrogenase 1 family member A3)
- ANXA1 (annexin A1)
- AREG (amphiregulin)
- ARHGEF40 (Rho guanine nucleotide exchange factor 40)
- AXL (AXL receptor tyrosine kinase)
- BHLHE40 (basic helix-loop-helix family member e40)
- BMAL2 (basic helix-loop-helix ARNT like 2)
- BNIP3 (BCL2 interacting protein 3)
- CCN2 (cellular communication network factor 2)
- CD24 (CD24 molecule)
- CD36 (CD36 molecule (CD36 blood group))
- CD44 (CD44 molecule (IN blood group))
- CFD (complement factor D)
- CFLAR (CASP8 and FADD like apoptosis regulator)
- CILP (cartilage intermediate layer protein)
- CLIC3 (CLIC family member 3)
- COL10A1 (collagen type X alpha 1 chain)
- COMP (cartilage oligomeric matrix protein)
- CRISPLD2 (cysteine rich secretory protein LCCL domain containing 2)
- CST6 (cystatin E/M)
- CXCL14 (C-X-C motif chemokine ligand 14)
- CXCL6 (C-X-C motif chemokine ligand 6)
- CYP1B1 (cytochrome P450 family 1 subfamily B member 1)
- CYTH1 (cytohesin 1)
- DACT1 (dishevelled binding antagonist of beta catenin 1)
- DEGS1 (delta 4-desaturase, sphingolipid 1)
- DLX2 (distal-less homeobox 2)
- DPYSL3 (dihydropyrimidinase like 3)
- DUSP10 (dual specificity phosphatase 10)
- EIF5 (eukaryotic translation initiation factor 5)
- ELK3 (ETS transcription factor ELK3)
- EMP1 (epithelial membrane protein 1)
- EPHB2 (EPH receptor B2)
- EREG (epiregulin)
- ETS1 (ETS proto-oncogene 1, transcription factor)
- F2RL1 (F2R like trypsin receptor 1)
- FABP7 (fatty acid binding protein 7)
- FHL1 (four and a half LIM domains 1)
- FN1 (fibronectin 1)
- FOSL1 (FOS like 1, AP-1 transcription factor subunit)
- FXYD2 (FXYD domain containing ion transport regulator 2)
- GFPT2 (glutamine--fructose-6-phosphate transaminase 2)
- GLS (glutaminase)
- GNAS (GNAS complex locus)
- GPATCH8 (G-patch domain containing 8)
- GRB10 (growth factor receptor bound protein 10)
- HIF1A (hypoxia inducible factor 1 subunit alpha)
- HMGCS1 (3-hydroxy-3-methylglutaryl-CoA synthase 1)
- HOPX (HOP homeobox)
- HOXA10 (homeobox A10)
- IER3 (immediate early response 3)
- IGFBP3 (insulin like growth factor binding protein 3)
- IGHD (immunoglobulin heavy constant delta)
- IGHM (immunoglobulin heavy constant mu)
- IL32 (interleukin 32)
- INHBA (inhibin subunit beta A)
- INSIG1 (insulin induced gene 1)
- ISG15 (ISG15 ubiquitin like modifier)
- ITGAV (integrin subunit alpha V)
- ITGBL1 (integrin subunit beta like 1)
- JUN (Jun proto-oncogene, AP-1 transcription factor subunit)
- KLF10 (KLF transcription factor 10)
- KLF6 (KLF transcription factor 6)
- KLF7 (KLF transcription factor 7)
- KRT1 (keratin 1)
- KRT10 (keratin 10)
- KRT6B (keratin 6B)
- LAMC2 (laminin subunit gamma 2)
- LCN2 (lipocalin 2)
- LDLR (low density lipoprotein receptor)
- LIF (LIF interleukin 6 family cytokine)
- LMCD1 (LIM and cysteine rich domains 1)
- LOX (lysyl oxidase)
- LOXL1 (lysyl oxidase like 1)
- MALL (mal, T cell differentiation protein like)
- MAP1B (microtubule associated protein 1B)
- MARCKS (myristoylated alanine rich protein kinase C substrate)
- MFAP5 (microfibril associated protein 5)
- MMD (monocyte to macrophage differentiation associated)
- MOK (MOK protein kinase)
- MYC (MYC proto-oncogene, bHLH transcription factor)
- NFKBIA (NFKB inhibitor alpha)
- NRG1 (neuregulin 1)
- PALLD (palladin, cytoskeletal associated protein)
- PDGFRA (platelet derived growth factor receptor alpha)
- PDLIM2 (PDZ and LIM domain 2)
- PEA15 (proliferation and apoptosis adaptor protein 15)
- PHLDA1 (pleckstrin homology like domain family A member 1)
- PHLDA2 (pleckstrin homology like domain family A member 2)
- PLAT (plasminogen activator, tissue type)
- PLAU (plasminogen activator, urokinase)
- PLIN2 (perilipin 2)
- PLPP3 (phospholipid phosphatase 3)
- PLS3 (plastin 3)
- PNP (purine nucleoside phosphorylase)
- PTX3 (pentraxin 3)
- RFTN1 (raftlin, lipid raft linker 1)
- RGS20 (regulator of G protein signaling 20)
- S100A10 (S100 calcium binding protein A10)
- S100A2 (S100 calcium binding protein A2)
- S100A7 (S100 calcium binding protein A7)
- SCD (stearoyl-CoA desaturase)
- SDC4 (syndecan 4)
- SEMA3C (semaphorin 3C)
- SERPINB2 (serpin family B member 2)
- SERPINE1 (serpin family E member 1)
- SERPINE2 (serpin family E member 2)
- SLC35F2 (solute carrier family 35 member F2)
- SMAD7 (SMAD family member 7)
- SNAI2 (snail family transcriptional repressor 2)
- SPARC (secreted protein acidic and cysteine rich)
- SPINK2 (serine peptidase inhibitor Kazal type 2)
- SRPX (sushi repeat containing protein X-linked)
- TAGLN2 (transgelin 2)
- TFAP2B (transcription factor AP-2 beta)
- THBS1 (thrombospondin 1)
- THBS2 (thrombospondin 2)
- TLE1 (TLE family member 1, transcriptional corepressor)
- TM4SF1 (transmembrane 4 L six family member 1)
- TNC (tenascin C)
- TNFRSF12A (TNF receptor superfamily member 12A)
- TP53I3 (tumor protein p53 inducible protein 3)
- TPM1 (tropomyosin 1)
- TSPAN7 (tetraspanin 7)
- TUBA4A (tubulin alpha 4a)
- TUBB2A (tubulin beta 2A class IIa)
- TUBB2B (tubulin beta 2B class IIb)
- TUBB3 (tubulin beta 3 class III)
- TUBB6 (tubulin beta 6 class V)
- TXNDC9 (thioredoxin domain containing 9)
- VCAN (versican)
- VEGFC (vascular endothelial growth factor C)
- VTCN1 (V-set domain containing T cell activation inhibitor 1)
